Estriol-313 mg/kg in CMC-Rat-Liver-3d
Rattus norvegicus, Enrichr library DrugMatrix

Set type: genes differentially expressed in rat or human cells and tissues after a compound
Resource: https://ntp.niehs.nih.gov/drugmatrix/

Up-regulated or higher (309):
Vps51, Vamp4, Shmt2, Agt, Cebpa, Kti12, Nop53, Pfkfb1, Creg1, Ebpl, Fkbp11, Cfl1, Cth, Pck1, Aox1, Anxa5, Bri3, Rab5if, Cyb5a, Anp32e, Atf3, Haao, Acox1, Rps17, Pigr,
Akr1b15, Ncln, Psmb7, Xylb, Rps3a, Grpel1, Acta2, Sds, Pemt, Bcap31, Ivd, Ccdc47, Srsf11, Retreg1, Serpina3n, Fkbp1a, Ak3, Mal2, Btf3, Rnf10, Snrpb, Psmb3, Ssr2, Timm13, Nqo1,
Copa, Dstn, Perp, Klkb1, Srxn1, Mrps5, Acsl4, Acox2, Tpm4, Akr1d1, Bzw1, Acadvl, Abcc3, Tat, Sdcbp, P4hb, Slc25a25, G6pc1, Rpl39, Nsun2, Adi1, Apoo, Kcna2, Apoa1, Ier2,
Bckdhb, Rps15, Insig2, Lifr, Tmed2, Park7, Cox7a2l, Emc3, Naxd, Rack1, Pnrc1, Selenow, Mfsd2a, Rpl23, Armc10, Ssr3, Btg2, Cstb, Ifrd1, Ghdc, Tmem39a, Chka, Bsg, Slc40a1, Adtrp,
Mrps12, Slc5a1, Tmed10, Slc20a1, Tpsb2, Etf1, Rpsa, Cbs, Abi1, Kdelr1, Glyatl2, Prdx1, Pabir1, Mrpl9, Ubqln1, RGD1563521, Mxd4, Arl1, Copb2, Canx, Cycs, RGD1561181, Tln2, Zeb1, Tcea3,
Ahcy, Eef1b2, Rpl29, Nit2, Bola3, Echs1, Tceal8, Serpini2, Tfrc, Vegfa, Cavin3, Asic3, S100g, Ephx1, Tagln2, Gstt3, Rab11a, C1qbp, Tmem41a, Psma6, Nme1, Atp5f1d, Herpud1, Lamtor2, Dram2,
Mtx2, Pcbp1, Tceal9, Eif3g, Lmcd1, Eif4a1, Chrnb3, Hmgn1, Rpl6, Pgam1, Gars1, Gpx2, Timm23, Ephx2, RGD1564906, Enc1, Slc37a4, Cidea, Tars1, Abhd8, Asgr2, Junb, Dnpep, Cited4, Rpl32,
Gstm1, Gsta3, Gsr, Psma1, Eef2, Nek6, Hao2, Trappc6a, Lurap1l, Ugdh, Net1, Nudt4, Marchf6, Rps6, Acsm2, Cpt2, Tgm2, Klf6, Eif2s1, Tmt1a, Serp1, Arf5, Npm1, Reep6, Katnbl1, Inmt,
Atp5pb, Gdi2, Clu, Dnajc12, Akr7a3, Cltc, C10h5orf15, Sod2, Decr1, Atp5f1c, Uqcrh, Use1, Ndufb5, Tsku, Jun, Rnf7, Mgmt, Slc38a3, Arf4, Zfp36l1, Gadd45a, Crot, Nob1, Rpl21, Wbp2,
Hadhb, Fem1b, Srsf5, Osbpl9, Havcr1, Tpt1, Mrps35, Pgrmc1, Smim7, Nipsnap1, Rbbp7, Auh, Ranbp1, Cmpk1, Aldh6a1, Hprt1, Ube2b, Ppm1a, Proc, Bpnt1, Gsta2, Rpl12, Calm3, Rexo2, Pgap6,
Cyp2c6, Rps5, Acads, Fuca1, Cdo1, Sult2a1, Adgre5, Orm1, Slc38a2, Chac1, Sec23b, Rpl10a, Acaa1b, Gemin6, Mif, Ppp1ca, Uqcrc2, Aadat, Rps19, Pold4, Ptgr1, Zfp598, Hspe1, Il1a, Pnpla2,
Micos10, Nipsnap3a, Slc25a30, Tmem205, Irak1, Zfp36, Mphosph8, Tsen34, UGT1A6, Ldlr, Nfe2l2, Rps10, Rps20, Ppcs, Gstp1, Isyna1, Vrk3, Mrfap1, Tnfrsf9, Cnn3, Rheb, Afg3l2, Pitrm1, Rps8, S100a16,
Pdk4, Tmed9, Lamp1, Akr1a1, Ywhah, Rps11, Slc48a1, Myc

Down-regulated or lower (291):
Abcb6, Abcc6, Acaa2, Acadl, Acadm, Acly, Acp2, Acsl1, Acss2, Adhfe1, Adipor2, Adora3, Alad, Alas2, Alb, Alcam, Aldh3a2, Amacr, Amfr, Anapc11, Ang, Apcs, Apoa2, Apoc1, Apoe,
As3mt, Asgr1, Aspg, Atp5f1a, Atp5mc1, Atp5mc3, Avpr1a, Azgp1, Baat, Babam2, Banf1, Bkgd, Bola1, C13h1orf115, C1qa, C1qb, C1qc, C1s, C2, C3, C4bpa, C4bpb, C9, Ca3, Carhsp1,
Ccdc80, Ccl6, Cd302, Cdc50a, Cela1, Ces1c, Cfi, Cideb, Cisd1, Clp1, Comt, Cops9, Copz1, Cox5a, Cp, Cpb2, Cpn1, Cpq, Csad, Csrp1, Ctsc, Cul3, Cxcl12, Cyp1a2, Cyp2a2,
Cyp2c11, Cyp2c22, Cyp2e1, Cyp3a18, Cyp3a23-3a1, Cyp4f6, Cyp51, Cyp7a1, Ddc, Dhrs3, Diaph1, Dlc1, Dmgdh, Ebp, Echdc1, Egfr, Eif4g2, Esd, Ethe1, Exosc4, F10, Fabp1, Fabp7, Fads1, Fads2,
Fasn, Fbxo9, Fcna, Fdft1, Fetub, Fgb, Fmo1, Gamt, Gbe1, Gc, Gckr, Glod5, Gls2, Glul, Gnmt, Grhpr, Gucy1b2, Gusb, Hacl1, Hp, Hrg, Hsd17b10, Hsd17b6, HSD3B, Hspa5,
Ibsp, Icam1, Idi1, Ifngr1, Igfbp3, Il1rap, Inhbe, Ip6k1, Isca2, Itih3, Itih4, Khk, Pnp, Kmo, Lcat, Ldha, Ldhal1, Lipc, Lman1, LOC100125365, LOC120101643, Lrp1, Lypla1, Macroh2a1, Maob,
Map2k5, Mat1a, Mbl1, Mdh2, Mgat4b, Mgst1, Mpc1, Mpnd, Mrpl15, Mrpl27, Mrps16, Mrps23, Msmo1, Mtarc1, Mtarc2, Mvd, Ndufs7, Nfib, Nherf1, Nit1, Nme2, Notch2, Npc2, Nptxr, Nr1h3,
Nr1h4, Nrep, Nsdhl, Nt5e, Oaf, Oas1k, Optn, Os9, Osgin1, Pacc1, Pah, Papss2, Pccb, Pdia5, Pecr, Pfdn5, Pgk1, Pitpnb, Pklr, Plg, Plpp3, Pmvk, Pon1, Pon2, Popdc2,
Ppa1, Ppdpf, Ppif, Prodh1, Prodh2, Prph, Psma5, Psmb9, Psme1, Pts, Pttg1ip, Rarres2, Rbis, Rbp1, Rcl1, Rdh11, Rdh16, Rdh7, Reln, Retsat, RGD1309362, RGD1565157, RGD1565889, Rnase4, Rnls,
Rpl10, Sar1b, Sc5d, Scarb1, Scp2, Sdc2, Sdhb, Selenop, Sephs2, Serpina10, Serpina3c, Serpina3m, Serpind1, Serping1, Slc10a1, Slc19a2, Slc22a1, Slc22a7, Slc25a10, Slco1a1, Smim14, Smpd1, Snx5, Sod1, Sparc,
Spcs3, Spp2, Srd5a1, St3gal6, Stac3, Stap2, Stard10, Stat2, Sts, Stt3b, Sult1a1, SULT1C1, Sult1e1, Sumo3, Sypl1, Tacr1, Tm9sf2, Tmbim6, Tmed7, Tmem150a, Tmem176a, Tmem254, Tmem256, Tmem97, Tprg1l,
Tsc22d1, Tspan31, Tst, Ttc13, Txndc15, Txnip, Tyrobp, Ube2l6, Upb1, Urah, Urod, Usp18, Vkorc1, Vtn, Xpo7, Zfhx4
